Organism: Homo sapiens
Source: Harmonizome dataset LINCS L1000 CMAP Chemical Perturbation Consensus Signatures
Set type: small molecule perturbation
Association: gene-small molecule associations by differential expression of gene following small molecule perturbation
Measurement: gene expression by L1000 assay

Increased expression (266):
PEPD, LPAR2, GSTZ1, CLASRP, LRP12, GCKR, ETV5, RGS17, DUSP4, RUNX3, BRD4, INPPL1, RAD54L2, NCOA3, AVL9, STAT5A, SLC22A1, LGALS14, LMNA, ARID1A, MAPK8IP3, NBPF10, CHD4, ESF1, ZNF3,
CCT6A, ANKMY1, SRRM2, CHRM4, CACNG5, FOXI1, TRAF4, YTHDF2, SLC1A6, ST3GAL6, IGFBP1, TFR2, SMC3, FOXA2, KAT6A, PTK2B, GMIP, ETV1, ELAC2, ZNF701, PCDH9, LGI2, RIMS1, IFNA21, NTS,
CHST1, HGFAC, SRSF4, SPP2, TNK2, TM4SF4, CYP1A2, CDC50A, FAM20B, MAU2, COL6A1, DEPDC5, ZNF654, COL11A2, CLK2, POLR2J4, SLC36A1, HYAL1, ZNF12, ZNF768, DPY19L1, DAPP1, DHX9, SLC9A8, HAO1,
DIP2A, TEC, SLCO1B3, TMEM120B, ZNF281, EIF6, C2orf68, MMP19, EML2, CALB1, TNFRSF8, HAS2, NT5E, EGR2, BCHE, FKBP10, KRT81, ZXDC, SUSD6, APOH, REC8, CHD2, AZF1, PIK3CA, KIFC1,
SEC14L1, CBX1, ERBB3, ITGA10, TDO2, RAD23A, NTNG1, BAZ1A, SETD1B, DHX38, RHOT2, GNG13, PTPN7, MDM2, ITIH4, SUGP2, MET, ANKRD12, TRIM10, FGF4, PPIF, SH2B1, PSMD5, SLCO1B1, YES1,
ABCC2, PTGS2, C8B, EP300, TXNRD1, ZNF721, RALGDS, HERC2P3, BRD2, WDR59, PNN, MATN1, NEAT1, CUL9, USP29, YEATS2, ZNF814, CETN3, ZNF611, NEMF, CCDC102B, CYP4F3, ZNF778, SEC62, POLR1B,
DNMT1, EGR3, TMEM87A, SYT13, DLST, KDM7A, EIF4A2, E2F3, NCOR1, GTF3C5, OR1E1, REV3L, HCFC1, ROCK1, HTATSF1, PON1, CAPN15, TCP11, SETX, PLXNA1, NFIC, MMP14, CYP2A6, RAC1, CABIN1,
FBXW12, DUS2, KCNE2, EDC4, GADD45A, CCDC177, KMT2B, PODNL1, RASSF9, ARIH2, NRXN3, KATNIP, CLDN14, BAAT, KIRREL1, BAIAP2L2, CPT1A, COL1A1, MASP2, SLC6A20, XPC, ACTL8, GDF3, PTPN14, NR4A2,
TRAPPC14, ANK3, KISS1, UBQLN4, KDSR, EFNA5, GABPB1, F9, GLDC, WIPF2, TNFSF8, RCVRN, SLC10A1, BTN2A1, CYP2C9, HAUS2, LRP6, LPIN2, ALPK1, SRSF11, CHD8, SUN1, SNRNP70, PPP1R10, UBXN7,
MORC2, SLC35E1, LAMP3, GABBR2, SLCO1A2, AGGF1, GBF1, CD8B, NF1, ST3GAL1, SLC20A1, ST3GAL2, RAF1, MICAL3, ACAN, PSMA2, CCR6, LRRC41, F5, SMCHD1, NAV2, CRYGB, CYP2U1, UPF1, CHPF2,
MOGS, TET3, MECP2, TAF1, EFS, TNFRSF10B, TFPI2, TGOLN2, NRN1, AFM, CNMD, KCNJ10, E4F1, SPRY1, OR1G1, ADRA1D

Decreased expression (252):
SEC61A2, ANO10, ASMT, PJA1, CCDC92, MYL9, PSMC3IP, GPR32, COX6A1, ACOX3, QDPR, SLC25A23, WFS1, DCAF17, POP5, PLBD1, CARS2, ARMCX4, CPLX2, GLRX5, PAAF1, MARCHF2, FBXO40, RRAS, CD160,
ALPK3, RABEPK, MYL7, LOC100130331, PRKAA2, CRNN, CNGA3, DBP, CENPO, NPC2, PTMA, CNPPD1, COMMD9, MPV17, UROS, PNLIPRP2, SOX15, BABAM2, TBXA2R, SULT2B1, SLC8B1, CDKN2B, VPS33A, DLX2, PSPH,
LETM1, TRAPPC2L, RPP30, MRPS18C, OAZ1, LMAN2L, PITX2, SH3BGR, PTGES3, TMLHE, MAGEB2, ZNF552, FAIM2, UBE2NL, BBLN, TBX10, AP3S1, CSRP2, MYF6, TUSC2, SNRPD2, LY6D, CLCN1, WASF1, S100A14,
MRPL36, SLC13A2, NPY, HLA-DRA, ZSCAN5A, SLC5A1, CTRB2, COX5B, MAP2K5, NTAN1, PRDX2, SCTR, CLPS, GCAT, MYT1L, MYH6, PDZK1IP1, H2AJ, HIF3A, P2RY14, UGT2A3, ZFX, PPP3CC, CRCT1, UAP1L1,
SPATA7, ABCG4, ZNF639, CDKAL1, SPINK1, FGF17, FABP3, CCL11, MRPL40, COX11, RNASEH2A, FCER1G, RPL23AP7, NXPE3, HIRIP3, SSR4, PTCRA, FGF21, LTA4H, NT5DC2, CPA4, TMEM127, SETD3, WNT8B, ACE2,
SLC7A10, CETN2, NDUFA3, SNHG20, NDUFB7, RAP1GDS1, NACA2, MSRB2, CTRC, APBB2, NHEJ1, LYZ, SLC2A8, VWA5A, MADCAM1, EBF2, KRT37, THUMPD2, KL, TBX2, SLCO1C1, ICAM2, FABP5, PNLIP, MAPRE1,
KLK13, ARL2, ARHGEF4, LILRA2, KCNK3, GOLPH3L, PPP3CA, SLC13A1, P2RX2, TEX13A, CD74, MAPK3, MYBPC1, WDR25, KLK12, IFI30, AMOT, GPRASP1, GPR65, PUS7L, TMEM38B, DIO2, CDKN1C, EGOT, PNPLA4,
SAE1, BBS10, ATP1A2, PRDM16, R3HDM1, HS1BP3, PRR34, TAGLN, PDE11A, AOC4P, RAD51B, GLT8D1, RBMXL2, JADE3, ORC3, NPHS1, INHA, NR2C2, ENTPD2, EPM2A, TAX1BP3, CACNA1D, MAL, ZNF197, APLP1,
MAP7D3, DENND2B, VIPR2, CISH, MGAT4A, ATOX1, PSD, BNIP1, GPD1L, EPCIP, BCS1L, LYPD3, CAMKMT, ZBTB10, SNX24, DSN1, SMARCAL1, SLC5A12, ZNF468, CYB5A, LHX5, GET3, ABHD14A, DES, WDR41,
PHF11, CERS6, C9orf40, TMEM106C, METTL2B, KIF18A, TMED2, NEU2, FGF1, TGM3, MYOT, KRT3, SLC18A3, MTERF1, EFEMP1, UBAP2, CLIC3, NPAS1, NFE2L2, PUDP, AP4S1, GPR85, SERGEF, CHRNB1, SLC22A11,
WFDC1, NMRK2

Gene set: BRD-K53443314
